GSE46515 RictorFloxed Mm Chip Liver
Homo sapiens, Enrichr library Diabetes Perturbations GEO 2022

Study: GSE46515
Set type: genes differentially expressed in disease samples or models against controls
Resource: https://appyters.maayanlab.cloud/#/Gene_Expression_T2D_Signatures

Up-regulated or higher (173):
SERPINB8, RFC5, FBXL7, PARP6, PABPN1, GDPGP1, TRRAP, PDGFC, OBP2A, RTP3, FKBPL, AHCYL2, NCBP1, DPY19L3, NT5E, SLC10A2, NCAM2, PROSER3, RTP4, CRTC2, ROPN1L, SLC17A8, SOX9, GCK, UPP2,
SAA4, NAPEPLD, ALYREF, MR1, PHF5A, CXCL9, BACH2, NRBF2, WFS1, ANGPTL8, GAR1, PGAP2, PPME1, RAB22A, MME, UBE2E2, ARSB, ATP6V0D2, NDUFAF1, CMC1, UGT3A1, SDR9C7, RBBP9, GTF3C2, TSPYL2,
EPCAM, DHDH, LY86, COX6B2, MUC1, CD36, COQ8A, BCKDHB, DGUOK, TC2N, RWDD2B, LY96, IGFBP5, NAT8, NXPE2, ANTXR1, TSKU, WIPF2, SAE1, WDR70, CAMTA1, TMEM60, PAIP1, THOC3, STRBP,
ALDH1B1, DPEP1, SLC15A5, SUCNR1, SLC25A38, PCMT1, VAT1, TXNL4B, ZC3H12C, LURAP1L, STXBP4, GATAD1, KTI12, TRMT112, USP2, BDH2, SLC46A3, GSTM3, TM2D2, IFT20, CD180, TPGS2, IDO2, ZPR1, UPRT,
UQCC2, ILDR2, PARK7, PROSER1, DPT, MOSPD3, AR, SNX32, ROBO1, KCNK5, MAPDA, CXCL11, CMTR2, HSD3B2, CYP7A1, MAPRE2, CHST13, BMP7, ERBB4, CPQ, CHIC1, CALN1, NOCT, TAX1BP3, EEF2K,
GABRB3, PRG4, POP4, DDC, ATXN7L1, NACC1, SRRD, DHRS11, CIART, SLC35F5, HDAC4, PPARG, FAM47E, CRELD2, PDGFD, ATXN1, DBP, SERPINA12, SFRP1, PLEKHB1, CCDC137, TRDN, TMEM170B, NREP, SPP1,
INHBC, PPP1R10, HDHD3, SP140, TMEM41B, GABRA3, TMEM14A, TCEA3, CEBPZOS, NDN, PER2, SUMO1, LRTM1, TK1, RFC4, FAABTP, LECT2, GPX6, SMIM8, OSGEP, FOXA3, USP39, NARF

Down-regulated or lower (121):
EID1, NIPAL1, SIVA1, RPL23, RPL36, ALS2CL, RPS12, CNTNAP1, RHPN2, RHEB, PSMA7, RPL13, TMEM205, RPS21, RPL7, ACTR2, SPON2, RGS16, AZIN1, FST, GTF2B, ZBTB16, MYH10, PCK1, ATOX1,
IFRD1, ACADVL, XPO1, TMEM86A, YIF1A, AUH, MVP, UQCRQ, AP2S1, SLC25A47, FABP2, NDUFB8, SAA1, RRS1, LEPR, SLC25A30, TUBA8, UBE3A, CALM2, ATP13A3, PDE4C, NDUFA5, SAA2, DIP2C, ANP32A,
CSRP3, DENND4A, MACROD2, RPS18, RPS3, TFF3, RPS14, SPRED2, PPARGC1A, NDUFAF2, RPS29, UQCRH, PURB, CD9, RPL11, HSPB1, OCEL1, ANGPTL4, RPL8, FABP5, TSPO, HMGCS1, TOMM7, IGFBP2, GALK1,
RPL24, INSIG2, RPS8, ACOT1, GADD45G, COX4I1, CDC42EP5, CIDEC, RDM1, UCHL3, IRS2, SFT2D1, MARCO, RPS28, GPCPD1, RPLP1, RPL5, DHX36, DNAJB14, FKBP2, ANAPC13, MPC2, FGL1, CTSS, SPTSSA,
IGFBP1, SETD7, CETN3, PFDN6, NEDD8, NDUFA1, RPS27A, ACADL, RPL23A, USP9Y, NOL11, GPD2, TOMM20, CGREF1, COX7A2, PRDM2, SRP14, SNRPE, SLC25A25, KRT23, HSPE1
